BRD-K91134378_Furan-2-yl-[4-(2-methyl-5,6,7,8-tetrahydro-benzo[4,5]thieno[2,3-d]pyrimidin-4-yl)-piperazin-1-yl]-methanone MLS-0083944.0001_HEPG2_6.0_h_10.0_um
Homo sapiens, Harmonizome dataset LINCS L1000 CMAP Signatures of Differentially Expressed Genes for Small Molecules

Set type: small molecule perturbation
Association: gene-small molecule associations by differential expression of gene following small molecule perturbation
Measurement: gene expression by L1000 assay

Increased expression (41):
- FBN2 (fibrillin 2)
- TNNT1 (troponin T1, slow skeletal type)
- IDO1 (indoleamine 2,3-dioxygenase 1)
- MPPED2 (metallophosphoesterase domain containing 2)
- MATN2 (matrilin 2)
- EPN2 (epsin 2)
- RND3 (Rho family GTPase 3)
- ESR1 (estrogen receptor 1)
- EMX2 (empty spiracles homeobox 2)
- SLC38A1 (solute carrier family 38 member 1)
- 1060P11.3
- CA12 (carbonic anhydrase 12)
- UGP2 (UDP-glucose pyrophosphorylase 2)
- TXNDC9 (thioredoxin domain containing 9)
- PSMD2 (proteasome 26S subunit ubiquitin receptor, non-ATPase 2)
- ABCG2 (ATP binding cassette subfamily G member 2 (JR blood group))
- PLOD2 (procollagen-lysine,2-oxoglutarate 5-dioxygenase 2)
- PRUNE2 (prune homolog 2 with BCH domain)
- ACTC1 (actin alpha cardiac muscle 1)
- PTN (pleiotrophin)
- FZD10 (frizzled class receptor 10)
- HMOX1 (heme oxygenase 1)
- NEB (nebulin)
- VEGFA (vascular endothelial growth factor A)
- SCN3A (sodium voltage-gated channel alpha subunit 3)
- HPGD (15-hydroxyprostaglandin dehydrogenase)
- CSTA (cystatin A)
- DENND1B (DENN domain containing 1B)
- XIST (X inactive specific transcript)
- TUBB2B (tubulin beta 2B class IIb)
- PERP (p53 apoptosis effector related to PMP22)
- C1QA (complement C1q A chain)
- SIX1 (SIX homeobox 1)
- SLC6A8 (solute carrier family 6 member 8)
- ZNF395 (zinc finger protein 395)
- SCGB1D2 (secretoglobin family 1D member 2)
- S100A8 (S100 calcium binding protein A8)
- GNA15 (G protein subunit alpha 15)
- PLPP3 (phospholipid phosphatase 3)
- C1QB (complement C1q B chain)
- DHRS2 (dehydrogenase/reductase 2)

Decreased expression (57):
- ACTA2 (actin alpha 2, smooth muscle)
- ADD3 (adducin 3)
- ADH1B (alcohol dehydrogenase 1B (class I), beta polypeptide)
- AGR2 (anterior gradient 2, protein disulphide isomerase family member)
- ALDH1A3 (aldehyde dehydrogenase 1 family member A3)
- ARL6IP5 (ARF like GTPase 6 interacting protein 5)
- BASP1 (brain abundant membrane attached signal protein 1)
- C1S (complement C1s)
- C2CD2 (C2 calcium dependent domain containing 2)
- C7 (complement C7)
- CALD1 (caldesmon 1)
- CCL19 (C-C motif chemokine ligand 19)
- CD36 (CD36 molecule (CD36 blood group))
- CDH1 (cadherin 1)
- CDK4 (cyclin dependent kinase 4)
- CDKN2A (cyclin dependent kinase inhibitor 2A)
- COL10A1 (collagen type X alpha 1 chain)
- CRISPLD2 (cysteine rich secretory protein LCCL domain containing 2)
- CXCL12 (C-X-C motif chemokine ligand 12)
- CYBA (cytochrome b-245 alpha chain)
- CYCS (cytochrome c, somatic)
- FBN1 (fibrillin 1)
- FLRT2 (fibronectin leucine rich transmembrane protein 2)
- FRZB (frizzled related protein)
- GAS1 (growth arrest specific 1)
- GSTM3 (glutathione S-transferase mu 3)
- HEG1 (heart development protein with EGF like domains 1)
- HOXC6 (homeobox C6)
- IFI30 (IFI30 lysosomal thiol reductase)
- IGFBP4 (insulin like growth factor binding protein 4)
- IGFBP7 (insulin like growth factor binding protein 7)
- IL6ST (interleukin 6 cytokine family signal transducer)
- IRS2 (insulin receptor substrate 2)
- LHFPL6 (LHFPL tetraspan subfamily member 6)
- LY75 (lymphocyte antigen 75)
- MFAP5 (microfibril associated protein 5)
- MGP (matrix Gla protein)
- MMD (monocyte to macrophage differentiation associated)
- MXRA8 (matrix remodeling associated 8)
- PDE1A (phosphodiesterase 1A)
- PHF20 (PHD finger protein 20)
- PIP4K2C (phosphatidylinositol-5-phosphate 4-kinase type 2 gamma)
- PTK2 (protein tyrosine kinase 2)
- S100A10 (S100 calcium binding protein A10)
- SEPTIN11 (septin 11)
- SERPINE2 (serpin family E member 2)
- SOAT1 (sterol O-acyltransferase 1)
- SPINK1 (serine peptidase inhibitor Kazal type 1)
- SRC (SRC proto-oncogene, non-receptor tyrosine kinase)
- SRPX (sushi repeat containing protein X-linked)
- SRSF7 (serine and arginine rich splicing factor 7)
- STOM (stomatin)
- TMEM97 (transmembrane protein 97)
- TNFAIP3 (TNF alpha induced protein 3)
- TOB1 (transducer of ERBB2, 1)
- TSPAN31 (tetraspanin 31)
- TSPAN8 (tetraspanin 8)
